Set: TGX-221
Species: Homo sapiens
Database: Enrichr library LINCS L1000 Chem Pert Consensus Sigs
Set type: genes differentially expressed after treatment with a drug or compound
Resource: https://maayanlab.cloud/sigcom-lincs/#/Download

Up-regulated or higher (249):
ACOT13, ADD3, ADGRG2, ADH1B, ADIRF, ADRB2, AHR, ALB, ALDH1L1, ALDH8A1, ALOX5, AMACR, AMDHD2, APOD, APOE, AQP1, AQP3, ARG1, ARID4B, ARID5B, ASPM, ASRGL1, BAMBI, BASP1, BBOX1,
BCL7A, BEX4, BHLHE41, BHMT, BMP7, BRCA1, C1RL, C2CD5, C3, CA2, CAPN1, CAPN3, CAST, CCNE2, CD81, CDC20, CDK2, CEACAM5, CEMIP, CFB, CFH, CHN2, CIAO3, CLIC4, CNN3,
COL10A1, COLEC12, COMP, COQ8A, COXFA4L2, CP, CRIP1, CRIP2, CRISP3, CRYL1, CST1, CXCL12, CYFIP2, DAB2, DEPTOR, DHFR, DNAJA3, DPYS, DPYSL2, EFHD1, EMP2, EMX2, ENPP2, EPS8, ERBB2,
ERG, ERGIC2, F13A1, F5, FADS1, FAP, FBXO21, FEN1, FGF13, FGF9, FMO3, FRY, FZD10, FZD7, GAS1, GBE1, GC, GCHFR, GJA1, GMDS, GMPR, GPATCH8, GPR137B, GRHPR, GSN,
HBP1, HNMT, HP, HSD17B11, HSPA2, IFI16, IGF1R, IGFBP5, IL1R1, IL20RA, INTS13, IPO13, ITIH3, ITPR2, KANK1, KCNN4, KCTD12, KIF14, KLK6, KMT2A, LDLRAD4, LEF1, LGR5, LIPC, LMO2,
LOXL1, LRIG1, LTF, LXN, LY6E, MAL, MAP3K5, MAP7, MCCC2, MCM3, MELK, MGP, MGST2, MMP9, MRPS35, MSH6, MUC5B, NCOA2, NECTIN3, NINJ2, NME3, NRGN, NRN1, NT5E, NUAK1,
NUSAP1, ORAI3, PAH, PAN2, PATZ1, PCK1, PFKP, PGAM1, PHLPP1, PLAT, PLEKHA5, PLG, PLN, PLPP1, PLXNC1, PLXND1, PPP3CA, PPWD1, PRDX2, PRKD3, PUF60, PURA, PXDN, PYROXD1, RAP1GAP2,
RAPGEF2, RAPGEF5, RFC4, RIDA, RPP38, S100A8, S100A9, S100P, SC5D, SCGB1D2, SCGB2A1, SCGB2A2, SELENOP, SEMA5A, SEMA6A, SEPHS1, SERINC5, SERPINA1, SERPINA6, SERPINF1, SGK1, SH3BGRL, SINHCAF, SKP2, SLC17A3,
SLC1A1, SLC25A13, SLC27A2, SLC2A10, SLC38A2, SMAD7, SMC1A, SMPDL3A, SORL1, SOX4, SPAG4, SPINK1, SPOCK1, SPON2, SPP1, SPR, ST6GAL1, ST6GALNAC2, SYNE1, TAGLN, TBC1D4, TERT, TF, TFPI, TIAM1,
TIMM9, TIMP3, TLE1, TMSB15A, TMT1A, TNC, TNFRSF11B, TNFSF13, TNS3, TPPP3, TRIB2, TRIM2, TST, TUBB6, UCP2, UGDH, UGT2B28, VCAM1, VTN, WEE1, ZBTB16, ZBTB20, ZHX2, ZNF281

Down-regulated or lower (248):
ATP6AP1, PFN2, FABP7, CXCL10, TGFB3, ABITRAM, NSDHL, IL33R, MAPK13, SFN, CKB, PLAC8, MLLT11, GSDME, IKZF1, KCNK1, AKAP8L, MSN, STMN2, LRRC59, ZBTB43, SCG2, RELB, REG1B, UBE2M,
CAPZB, SPATS2L, SPOCK2, PDE8B, RBP1, SOX9, DIO2, LCP2, NCKAP1, FLNA, IL32, MAP1B, SNX7, PHGDH, LGALS3BP, IFRD1, GLS, RPS5, GADD45A, MAPRE1, PPP2R5E, HSPA6, CIDEC, MMP16, IL13RA2,
MUC13, FPR3, RPN2, WWC1, MYO1B, PGD, VAT1, PDE4B, G6PD, RGS2, EFNB2, F8, ANXA6, COPA, MXRA5, NELL2, FTH1, LRRN3, TMEM158, STX12, FEZ1, FOSL1, DUOX1, P4HA2, LAMC2,
PLD3, TAGLN2, LAP3, CA12, TGFA, SLC9A1, NBPF10, AP1S1, COL4A5, EGR2, POSTN, ODC1, CXCL5, KRT10, FRS2, FKBP10, MAGEA12, FBN2, EMD, EDNRA, MAGEA6, SST, GFPT2, IL1RN, SCGB1A1,
SERPINB2, TUBB2A, PRAME, BCL3, BHLHE40, NES, HBEGF, CETN2, STC2, CXCL11, GSTM3, GPM6B, LAPTM4B, PRMT1, ARPP19, COG5, SRC, KLF10, ASNS, SHTN1, ZNF331, NLRP2, NQO1, HSPA1A, HOPX,
SNX24, G0S2, ADGRL2, AKR1B10, JAM2, VEGFA, CYBRD1, EGR1, TENT5A, REG1A, RUBCNL, ARMCX2, RRBP1, DIRAS3, COL6A1, DRC9, SPAG9, CAPRIN1, LGALS1, PLEK2, UCHL1, PLIN3, PPP1R15A, SNX11, SLC25A24,
IL2RB, TM4SF20, CXCL9, DNAJB1, ALOX5AP, PGC, AMPH, DYNC1LI2, IFT52, POPDC3, NAMPT, GATA6, CLIC1, XCL1, NIP7, KCNJ16, ME1, TNFAIP3, TSPAN13, PIK3CD, PRNP, EMP3, CTH, STK10, FCGBP,
SIK1, FLRT3, CRISPLD2, CDC42, LPL, NEU1, DUOX2, PLAUR, RPS4Y1, TG, CAPG, CXCL8, SLC12A7, EDEM3, ATF3, MAGEA3, TLR4, MCTP1, AHCYL2, HIRA, MSMB, ARF4, CYP4B1, ATP6V1G1, ENC1,
IL11, LAMP3, GASK1B, CDKN1A, ZNF410, ITGA3, PRPF4, GEM, XPOT, HGS, SMARCA1, CCR5, BLVRB, INAVA, CDH3, HMOX1, IL2RG, TM4SF1, RHOC, PRDX1, FKBP14, MLF1, MXRA7, GAL, APBB2,
GSTT1, SDC4, PEG3, KLHL21, GDI1, ITPR1, HSPA5, GNA13, PRELID3B, ITGB1BP1, PCDH17, CXCL13, DKC1, LMO4, ARL8B, SRPX, DMBT1, GBP1, NRIP3, CASP10, CREB1, SCG5, NEBL
